Set: Moroxydine
Species: Homo sapiens
Database: Enrichr library LINCS L1000 Chem Pert Consensus Sigs
Set type: genes differentially expressed after treatment with a drug or compound
Resource: https://maayanlab.cloud/sigcom-lincs/#/Download

Up-regulated or higher (248):
EHD3, KRT14, NOVA1, ADCY7, GSTP1, HNRNPL, NEFM, SLC7A1, KRT7, LMCD1, TAGLN, ARPC5L, TSPAN14, F13A1, CD300A, NFATC3, AUTS2, SETD5, IL32, FBXO21, SPEN, MAP7, LAMP5, TCAF1, NOS3,
SFN, ZNF185, HEY1, SFTPA2, ITGAM, TLR4, CA9, ANOS1, FCGR3B, SLC17A6, LSP1, BRCA1, NBEAL2, CCNB1, SPINK1, NDNF, TJP2, SCGB2A1, SLC7A5, FIS1, TPBG, SIDT2, MAP3K5, SGK1, ELF4,
TLE4, SEMA5A, PIN1, CYP4B1, THY1, FPR1, CEACAM6, BAG3, MINK1, ARHGEF3, MAGEA3, ECM1, EIF1AY, PALLD, CSK, RNH1, MSL1, PGGHG, CRIP1, SNAI2, MYH10, ZDHHC13, RGS4, RNF187, TENT4A,
ESR1, SCUBE2, ALDH5A1, UPK3B, TNK2, MKNK1, CCL17, FGF9, AKR1B1, UBE3C, ID1, COL11A1, IL13RA2, STX16, MYO7A, ANXA10, THBS2, PGD, LEF1, AMIGO2, GASK1B, MAPK1, KRT6A, DDX3Y, BST2,
S100A2, IL16, MOXD1, ALCAM, ARMCX3, SLC47A1, LY96, MREG, MTCL1, CBX6, GZMB, NEK7, FBP1, AEBP1, NUTF2, SPRR1B, SLC39A6, HPGD, DLX5, EFR3A, LAT2, ADAM12, BEX3, TWIST1, TBC1D4,
TPST2, TNNI2, RAC2, TGFB1, SERINC5, LAMP3, LAPTM5, CORO1C, DUSP7, VGLL3, STC2, DCN, MYH14, NUP62, MET, CORO1A, ADAMTS1, SRRM2, FBLN1, PKM, BMP7, TAF10, AKR7A2, ZNF586, HOXC6,
PLEKHA5, TP63, ITGBL1, RTN2, RAB15, NSF, APOL1, MN1, PLXNC1, MECOM, KRT17, SEMA3C, TBC1D9, PLEKHM1, CTTN, SLCO4A1, SPRR3, LCP1, KDM5D, MME, GJA1, ZNF106, PLP2, EHBP1L1, MYH2,
TBX3, S100A12, APBB2, PDGFRA, EYA1, GPX2, TCN1, HSDL2, SEC14L1, RHOBTB3, SUSD4, CSAD, CDC42BPB, MXRA7, AIM2, CX3CR1, P2RY14, TRIM29, TACSTD2, PLA1A, VCL, NTRK2, NEFH, SLC67A1, DICER1,
CANT1, EGFL6, FKBP11, PCOLCE, PVALB, LUM, TSPAN13, FUT8, MPPED2, FCN3, CRISPLD2, PLAT, TGFBR3, NCF2, PAX5, ITGB7, HOXB7, TATDN2, SLC7A7, TESC, TNNC1, DPYSL2, GLRB, SYNRG, MLPH,
PAFAH1B1, MICALL1, ALDOC, NCOR2, HACD3, ACTA2, IL1RN, RADX, CEMIP2, CPB1, COLEC11, IGFBP4, DUOX2, LY6E, IGFBP6, PTGS2, PRAME, ZIC1, KRT19, IFI16, CHST15, SLC7A11, KRT13

Down-regulated or lower (242):
FRZB PLAGL1 ABCG2 MT1E RARRES1 GNA11 KIF5C BIK VAV3 DPP4 FAXDC2 TMEM231 SLC43A3 CPS1 ATF3 CHMP6 PRDX2 BTG1 MT2A SLC35A1 PEX11A AREG SAT1 ENPEP ESM1
TSPYL5 GATB MGLL ZBTB10 SLC24A3 CLEC5A CCL2 EREG THSD7A PTBP2 PDE2A SFRP1 EPHB2 PPP2R3A REG1A PER2 PIK3IP1 TNFAIP3 PAN2 COBL TCIM PDE4B ZDHHC4 CALML5 MS4A3
SPTSSA RPL39L SCG5 TARP SORBS1 TLK2 AZU1 PCK1 SDC2 GTPBP8 CHRDL1 TMEM135 CACNB2 TOR1A MGP RAMP1 SST GOLGA7 THBS4 RTN1 IFT52 YES1 ARC INHBB OAT
IFRD1 TFDP2 RIPK2 AHCY CLU PLPP3 PLOD2 RPL3 PNMA1 SLC12A2 SHROOM2 BPHL ELANE ESD BTG3 SPATA7 PPT1 NFKB2 ERAP2 ADAMDEC1 DEFB1 TMEM230 EAPP PECR MALT1
PLK1 GANAB CRLF1 CFB OSBPL1A STK38L PLEKHF2 TUBB2A GAL PDE8A SPA17 HOOK1 SATB2 WASHC4 RGCC PNRC1 GULP1 IKZF1 TSPAN4 AHNAK2 CXCL12 PCNA SPATS2L FCGBP LYZ
MUC2 UBA2 YME1L1 DIXDC1 TNFAIP8 WWTR1 HERC6 NCK1 SCRG1 SLC22A4 CSGALNACT1 COQ8A ZG16 KLHDC2 VEGFA RNASE2 PIGB TFPI ALDH1A1 DDX39A ST6GAL1 GNG12 NPY SKP1 CAV2
LITAF MT1G SMC1A FAM117A SELENOP SOX9 F2R MNS1 SCARA3 CCNB2 CRK ACSL3 ATP8B4 MSLN LGALS3 CPE MSMB HS2ST1 PDE4D CLDN8 MT1X ZNF91 PSMB4 MT1HL1 RUVBL1
ACSM3 SLC26A3 PLAAT4 PPP1CB KRT81 SINHCAF MT1H SPP1 CDC42EP4 CP MAPKAPK2 HOMER3 HSD11B2 POLG2 EFNA1 TNFRSF12A GPX3 CITED2 CLCA1 AXL PRTN3 SPOCK1 CEP70 NR1H3 NUPR1
PDCD4 SERPINI1 CAMK2N1 CAV1 CLDND1 IQCK UGT2A3 CCK RNF167 HMGB3 TSPAN3 TRH SLC75A1 MT1F SERPINF1 TRAPPC3 TMC5 CRYM DZIP3 POLR2I BMP4 SLC25A46 TCF7L2 NINJ1 STX1A
PDE1A PTP4A1 TPK1 PHACTR2 SAYSD1 CPOX ALDH7A1 ISYNA1 TSC22D1 TRIM2 TSPAN12 TBCB CXADR NMI RBPMS ASPH LZTFL1
